Organism: Homo sapiens
Source: Harmonizome dataset NIBR DRUG-seq U2OS MoA Box Gene Expression Profiles
Set type: drug perturbation
Association: gene-drug perturbation associations by differential expression of gene following drug perturbation
Measurement: gene expression by RNA-seq

Increased expression (4):
- RPLP2 (ribosomal protein lateral stalk subunit P2)
- MYL6 (myosin light chain 6)
- BLVRB (biliverdin reductase B)
- SPCS1 (signal peptidase complex subunit 1)

Decreased expression (3):
INPP4A DARS2 ACKR3

Gene set: BC-31-JL64_0.1uM
Dose=0.1uM, Deferiprone (Novartis, 2972)
Link: https://pubchem.ncbi.nlm.nih.gov/compound/2972
